Organism: Rattus norvegicus
Source: Enrichr library TG GATES 2020
Set type: genes differentially expressed in rat or human cells and tissues after a compound
Resource: https://toxico.nibiohn.go.jp/english/

Genes (64):
Pabpc1l2a, Nupr1, Cd5l, Cxcl1, Hopx, Mpeg1, Fxyd2, Fgl2, Acat2, Zfp68, Cidea, Ms4a6a, Spink1, Pycard, Ctss, Fam111a, LOC100912093, Capg, Pira2, Cyp4a8, Crem, Ptgs1, Sc5d, Cyp51, Scd,
Lss, S100a9, Elk4, Tm7sf2, Cd163, RT1-Da, Slc7a7, Aif1, Tspo, PRSS43, Dhrs1, Bbs2, Pld4, Tent5c, Prpf40a, Cyp3a9, Axl, Sqle, Stac3, Phlda3, Hycc2, Slfn3, Mgll, Lbp, Klf12,
Pla2g4a, Ccnd1, Lpp, Ctla2a, Itgal, Tor3a, IFI211, Rcn1, Ccl21, Clec4a3, Hsd17b7, Ptprc, Tifa, Ethe1

Gene set: 14d DFNa
